DUSP6
Homo sapiens, Harmonizome dataset LINCS L1000 CMAP CRISPR Knockout Consensus Signatures

dual specificity phosphatase 6. The protein encoded by this gene is a member of the dual specificity protein phosphatase subfamily. These phosphatases inactivate their target kinases by dephosphorylating both the phosphoserine/threonine and phosphotyrosine residues. They negatively regulate members of the mitogen-activated protein (MAP) kinase superfamily (MAPK/ERK, SAPK/JNK, p38), which are associated with cellular proliferation and differentiation. Different members of the family of dual specificity phosphatases show distinct substrate specificities for various MAP kinases, different tissue distribution and subcellular localization, and different modes of inducibility of their expression by extracellular stimuli. This gene product inactivates ERK2, is expressed in a variety of tissues with the highest levels in heart and pancreas, and unlike most other members of this family, is localized in the cytoplasm. Mutations in this gene have been associated with congenital hypogonadotropic hypogonadism. Alternatively spliced transcript variants have been found for this gene. [provided by RefSeq, Jan 2014] (NCBI Entrez Gene Database, 1848)

Link: https://ncbi.nlm.nih.gov/gene/1848
Set type: gene perturbation
Association: gene-gene associations by differential expression of gene A following perturbation of gene B
Measurement: gene expression by L1000 assay

Increased expression (250):
LCN2, HSPB1, S100P, XIC, ACP3, H1-2, MSMB, S100A8, CIAO3, BAD, SCNN1A, S100A9, SLC1A1, SLC6A8, NPTX2, POU2AF1, CD40, CYP1B1, CRISP3, DEFA4, GREM1, KRT19, FABP6, LTF, CD9,
SPOCK1, UCP2, CNN1, S100A12, BASP1, GALNT3, NMU, GULP1, TCL1A, BLNK, ASNS, ORC1, ARG2, TPM2, H1-10, SPINT2, VAMP8, ZNRD2, MMP7, PERP, BIK, RBM47, YBX3, H2BC12, CSTA,
ELANE, IGFBP5, RHCG, ODC1, MAGEB2, KRT7, CXCL9, MRPS12, IGFBP2, EMX2, ATP6V1D, AMDHD2, TMEM158, EIF5A, DES, DEF8, PPP3CA, H2AC6, TFRC, NXN, RAMP1, SPINT1, CDC34, CRYBG1, TACSTD2,
GNA11, GUK1, H2AZ2, TRIB3, ARNT2, ATG101, TGFA, MYBL2, MZB1, OLFM4, SLC25A1, CCK, SLC2A5, CD2AP, MNS1, AKAP8L, ALOX5, CRISPLD2, CCNB2, AGR2, RPS5, CRYM, RGCC, ST14, ATP6V0B,
AHSP, UFD1, NOSIP, CAV2, HMGA1, TNFRSF17, KLK2, EPCAM, TWF1, TMEM14B, ADI1, UBAC1, SLC31A2, KLK11, MT1X, REXO2, PIEZO1, INHBA, OSR2, NSDHL, PPP1R3C, BIRC3, MOSPD1, ADAM9, TUBB6,
MS4A3, RRAGD, PLCB1, KLK3, TPD52L1, TESK1, KRT15, ISG20, FDX1, COPS7A, PRKCI, UBE2S, CLEC11A, DAP, GPNMB, STEAP1, QPCT, CHAC1, BCL2L1, NUDT1, SERP1, SPC25, CLGN, PSCA, ARPP19,
BSG, MSLN, COPE, KRT8, SPPL2B, EXOSC4, SLC31A1, CD55, SNAP29, NAXD, NCAPG, ANXA3, P3H2, RRAD, ATF3, RAD51AP1, ETHE1, PLBD1, SLC24A3, LIAS, ITGAE, ACTN1, KCMF1, MGAM, SH3TC1,
PRG2, CHKB, AVEN, CETN2, H2BC5, IPO13, SDC4, MAGEA4, RND3, FBXO11, MT1G, UPP1, TMPRSS2, IL1R1, EZR, CEACAM8, MRPS16, RNASE2, ITM2C, RRM2, EVI2A, CDC42EP3, POP7, REG1A, EXOSC7,
HEBP2, BAG2, BCR, GCAT, POLR2I, GAS6, BUD31, HMBS, ECT2, PGD, ADAMDEC1, GPRC5A, MAL, CYTH2, ALDH1A1, LSR, SHC1, NEK2, TUFT1, TGFB1, NPL, TUBGCP2, MIOS, WNT5B, PITPNC1,
PLA2G4A, MPO, PCYT2, UBE2M, PITX1, ATP6V0D1, LYZ, FLNA, TBPL1, BPGM, PHB2, CLCA2, PRTN3, SST, MARS1, CXCL13, ETNK1, EAF2, NANS, NCLN, TBL1XR1, GFER, GPR87, NUPR1, MKI67

Decreased expression (250):
RPS4Y1, EIF1AY, KDM5D, IFI27, IFI44L, ARID4A, SELENOP, DDX3Y, TGFBR3, CXCL14, IFI6, OAS1, ITM2A, IFIT1, BST2, AGT, GATM, PTGER4, EGR2, LGALS3BP, MX1, NES, NRN1, IFITM1, FABP5,
NAV2, FMO2, BEX1, GOLGA8H, TSPAN3, ADO, OAS2, CRABP1, METRN, LCP1, SPINK2, FABP7, FCGBP, PTPRN2, GNAS, GPM6B, PDLIM1, DDX60, CFI, USP9Y, PJA2, ABCA8, RHOBTB3, SRC, IFITM2,
FSTL1, SCD5, ZBTB20, MXRA5, OPHN1, ZBTB38, RET, SELL, OAS3, SYT11, CX3CR1, DNAJA3, HEY1, ANK2, DHFR, ASCL1, NUCKS1, FAR2, ACKR3, OLFML2A, S100B, XAF1, IFI44, MX2, MAF,
PLEKHB1, RELN, CGA, PLAGL1, TXNIP, ABAT, TYRP1, CASP2, ID4, ATP10B, HDAC6, PLS3, TGFBR2, ENPP1, CD69, ACTB, LAMC1, SIRT3, WEE1, ADARB1, PER3, PLSCR4, AUTS2, PCYOX1L, TNFRSF10B,
CELF2, LY6E, SPATA20, EPHB2, IL17RB, TRIM22, OXTR, PDGFD, COLEC12, PDIA3, NDRG2, RNASE1, FXYD1, IFIT3, FUS, AP1S2, MARCKSL1, ISG15, PNMA2, HPGD, SYNE2, PRR5L, FABP4, NR1D2, SPARC,
PCDH9, TUBB2B, SLC27A2, SPRY2, PTGIS, ABLIM1, PIEZO2, SALL2, FKBP10, LAMA4, DYNC1LI2, F2R, CYP2B6, MPDZ, CYP1A2, LAMB1, PMEL, C2CD5, SLC16A2, TENT5A, MARCKS, GBP1, LONP2, GSDME, LAPTM4B,
CALCA, HERC5, ERAP1, ABCA1, TRIM44, LGALS1, ARAP3, HOXA5, RGL1, TIMP3, CAPN3, ACSL5, DLK1, LAPTM5, SLC25A24, MLEC, FGF1, A2M, COL9A3, RHOBTB1, LYVE1, GPC3, TLE4, ASPA, SEMA3G,
SLC2A10, CDH17, PRKDC, FAM30A, GPR35, CTR9, TYR, DDX17, KCNJ2, PEG3, OASL, GGH, ANGPT1, TCTN2, ADAM10, ITPRID2, ANXA6, TIMM22, PTN, NFAT5, CAPRIN2, MACF1, RAMP3, PRNP, PMP22,
PADI2, FEZ1, ADH1B, NTRK2, ID2, NBPF10, SLC35G2, LMNB1, KLF9, COL5A2, HLA-F-AS1, GTF2H2B, C3, DENND5A, GALNT11, MSN, GAS1, SPIN1, SRPX, GLDC, SLC26A2, MINDY1, AKAP8, DHRS2, AGAP1,
SFRP4, CYP27A1, BNC2, GRB10, ANG, PTCH1, AKAP12, FGA, MTR, PHYH, ADORA2B, DDX21, PLAT, ASAP1, DDX11, CORO2B, ARMCX3, CCL4, ZEB2, SIPA1L1, DDB2, MBL2, TARBP1, DUSP4, CD83
